Organism: Homo sapiens
Source: Harmonizome dataset Carcinogenome Chemical Perturbation Carcinogenicity Signatures
Set type: small molecule perturbation
Association: gene-small molecule perturbation associations by differential expression of gene following small molecule perturbation
Measurement: gene expression by L1000 assay

Increased expression (26):
- MAP7 (microtubule associated protein 7)
- SMARCD2 (SWI/SNF related BAF chromatin remodeling complex subunit D2)
- AMDHD2 (amidohydrolase domain containing 2)
- TXNL4B (thioredoxin like 4B)
- P4HTM (prolyl 4-hydroxylase, transmembrane)
- MEST (mesoderm specific transcript)
- SUV39H1 (SUV39H1 histone lysine methyltransferase)
- MLLT11 (MLLT11 transcription factor 7 cofactor)
- NOTCH1 (notch receptor 1)
- TIMM22 (translocase of inner mitochondrial membrane 22)
- CHMP6 (charged multivesicular body protein 6)
- PPARG (peroxisome proliferator activated receptor gamma)
- ABHD6 (abhydrolase domain containing 6, acylglycerol lipase)
- STK10 (serine/threonine kinase 10)
- FPGS (folylpolyglutamate synthase)
- RPP38 (ribonuclease P/MRP subunit p38)
- EPN2 (epsin 2)
- LYN (LYN proto-oncogene, Src family tyrosine kinase)
- MAPKAPK5 (MAPK activated protein kinase 5)
- GSTZ1 (glutathione S-transferase zeta 1)
- PEX11A (peroxisomal biogenesis factor 11 alpha)
- LPAR2 (lysophosphatidic acid receptor 2)
- STIMATE (STIM activating enhancer)
- TREM1 (triggering receptor expressed on myeloid cells 1)
- MSTO1 (misato mitochondrial distribution and morphology regulator 1)
- CSK (C-terminal Src kinase)

Decreased expression (20):
- IARS2 (isoleucyl-tRNA synthetase 2, mitochondrial)
- CD320 (CD320 molecule)
- CASP7 (caspase 7)
- TLCD3A (TLC domain containing 3A)
- MAP4K4 (mitogen-activated protein kinase kinase kinase kinase 4)
- KDM3A (lysine demethylase 3A)
- OXA1L (OXA1L mitochondrial inner membrane insertase)
- HERPUD1 (homocysteine inducible ER protein with ubiquitin like domain 1)
- ZDHHC6 (zDHHC palmitoyltransferase 6)
- NT5DC2 (5'-nucleotidase domain containing 2)
- CNDP2 (carnosine dipeptidase 2)
- RPN1 (ribophorin I)
- TLR4 (toll like receptor 4)
- NGRN (neugrin, neurite outgrowth associated)
- RPIA (ribose 5-phosphate isomerase A)
- DHRS7 (dehydrogenase/reductase 7)
- TM9SF2 (transmembrane 9 superfamily member 2)
- RAI14 (retinoic acid induced 14)
- WASHC4 (WASH complex subunit 4)
- PRR3 (proline rich 3)

Set: CRCGN010_HEPG2_24H:G24
pirinixic-acid 1.25 um perturbation at 24 h in HEPG2 (Carcinogenome)
